Organism: Homo sapiens
Source: Enrichr library LINCS L1000 Chem Pert Consensus Sigs
Set type: genes differentially expressed after treatment with a drug or compound
Resource: https://maayanlab.cloud/sigcom-lincs/#/Download

Up-regulated or higher (244):
EFHD1, NANOG, INTS6, PIK3R1, DGKZ, NES, PDZD2, MAGED1, CIT, FCN1, ATXN1, CTSW, HOMER1, MN1, CETN3, PKP4, TPBG, PLAGL1, MLC1, FBXO3, ALDOA, SOSTDC1, ISOC1, PPP1R13B, DLK1,
SUV39H1, AKR7A2, NDE1, CORO1A, CXCL12, PRKACB, GABRB1, TFPI2, TXNDC9, FGF13, CBR4, ASF1A, PLCB1, SELE, JMJD6, SH3BP4, NFASC, MYCN, MNAT1, METRN, HELLS, NKG7, KANK2, GNG11, SH3BGRL,
JADE2, GALNT10, G3BP1, ARHGEF9, MPDZ, MCM5, FBXL7, SCG5, GPHN, SLCO4C1, STAB1, DNMBP, RUNX3, DNMT3B, TMEM47, DDX1, CSTF2T, TFF3, CD8A, NDN, PTCH1, DIAPH2, CRELD2, SPINK2, ARMCX2,
OIP5, VRK1, PDE4B, CBR3, ADGRF5, CLU, SERPINI1, MGLL, RBPMS, DHRS2, KIF1B, LANCL1, MMP3, MCM3, MYO1F, OXTR, ZMIZ1, TAC1, RCAN2, DNAJB6, MAP7, NBAS, EPN2, AMPD3, DLGAP5,
TCIM, FZD10, LPCAT1, TOX3, STAU2, DACH1, RAB40B, NFIB, PDLIM5, SATB2, IER2, ZBTB20, HOPX, GINS2, CXCL6, TNC, TTC28, CNOT7, STK10, MYB, MRPS2, PTHLH, SORBS1, ELP1, FABP4,
FNDC3B, ARHGEF40, ACSM3, TYRP1, EGR3, PTPRD, ZBTB38, FNBP1, MCTP1, TLE1, ACSL5, L1TD1, AKR1C3, ANO1, LDAH, LRP4, PROM1, ACP6, GRB14, RAP2A, SORL1, CD36, OLFM1, NAP1L3, JARID2,
MIS18A, WDR37, CXCL1, NPAS2, ALCAM, LYPLA1, WWOX, CELF2, PRODH, HMGN5, TCTN1, EIF4EBP2, FAM3C, NRCAM, SDF2L1, RTN2, PLK1, FABP5, TOP2A, POLG2, PAF1, WWTR1, PDE2A, DUT, CDKN1B,
PITPNC1, CUX2, MACF1, CRIP2, CEP350, ENO1, NOTCH2NLA, CCNF, CHST2, EREG, KIT, THBD, PPOX, PTPRN2, SPRY4, SLF2, CXCL14, POLE2, PDZK1, PTER, NCALD, CA2, CREB1, ADH5, PRKCB,
GALNT11, SOWAHC, CHEK2, CALML3, PDE4D, ARG1, F2RL1, PPBP, CDC123, SERTAD3, UBR7, GEM, IDH2, GUCY1A1, HMGB3, BEX3, ALPK3, SEMA4C, PIK3C2B, SACS, SORBS2, OBSL1, CHMP4A, PCDH9, ACTA1,
RXRA, CCND2, SCUBE2, IGFBP4, MYL4, BARD1, TSPAN12, POLA1, PPIF, CHCHD7, IL1B, FGFR3, WDFY3, MBP, HSD17B2, NOVA1, SPRY2, PRKCQ, ASXL2

Down-regulated or lower (248):
GDF15 B4GALT4 PALLD PMP22 COL10A1 SFTPB SLC7A7 GAS1 VLDLR HOXC6 ADH1B NQO1 PCBP2 HPSE RRS1 DLST CTNNB1 NELL2 DSG3 SFRP1 HOXB6 HBP1 SLC1A1 APH1A CTSZ
PELI1 TAGLN RNF19B CTSB MAGEA3 SLC38A2 IFI44 SC5D COL5A2 CASP8 SCD DDIT4 FZD2 LEF1 SYBU CEBPG RPL14 MT1M FDX1 RHOH CFD MMP12 EPS8L2 STMN2 GLS
HMOX1 CD99 SEC62 ASS1 TJAP1 SLC12A8 LOX TRIM22 FCGR2B FTH1 AIM2 SSPN OLFM4 FOXO1 AEBP1 DLX2 MYO1C FCGR2A STAC MXRA5 MGP LAMP3 KRT19 POLR1C BIK
S100A10 LPAR6 GAB2 GPNMB KLK10 TMBIM1 KRT81 RBP4 SLC1A3 IGFBP6 RNH1 STAM C1QA TWIST1 RGCC CPM CEMIP PRELP LUM ELOVL5 FMO2 HOXB2 ARFIP2 LY86 LYZ
PRSS8 PLBD1 DDX21 SFTPA2 CST3 KCTD12 SLC7A11 IGFBP2 HLA-DQA1 SERPINA5 ATF4 TNFSF10 CBS NAMPT IFITM1 SLC6A14 FLOT1 HSPA4 OAS1 RETREG1 CANT1 CD55 CYP51A1 LCP1 HERPUD1
HSPH1 FKBP5 YBX3 MARCO CD1C NUPR1 COL11A1 HACD1 APOE MS4A4A PGGHG GABRP IFITM2 TSPAN31 CLEC10A STX3 CHIT1 ORMDL2 FXYD5 MTHFD2 MEA1 NDRG1 GADD45A ID1 PRSS3
DDIT3 KLK2 PSAP HOXB7 SYNGR2 QPCT GPRC5A HLA-DMB APOC1 KDELR3 POLR1D GFPT1 MBOAT7 VSIG4 ABCC3 GSTP1 MSLN TMPRSS2 C7 CCL17 SGK1 TSC22D3 GSDME VPS28 F13A1
CLEC7A CHI3L1 EGFL6 MME CDKN1A SMNDC1 SCD5 CNOT6 MALL SOX10 PSEN1 FADS3 CCN3 ATF3 NMU HMGCS1 MSMO1 IRS2 EPHA3 CEACAM6 EFEMP1 ZMAT3 VAT1 MFAP5 SFRP4
TREM2 OLR1 MAGEA6 ATP1B3 CCL18 MLXIP MYRF GADD45B CCDC86 C1S CHI3L2 DEPP1 STAG3 EMP1 MKNK1 RCBTB2 SLC16A1 CTSK RGS10 USP15 SERPINF1 MAL GAS6 HLA-DOB STUB1
IFI30 ALOX5 GNS NEFH PSMF1 UBB IFITM3 MS4A6A AOC1 FBLN1 DCN SIAH2 ADAMTS1 SINHCAF TNFRSF10B HSPA6 SRC ALDH1A3 HPS5 ITGBL1 ACP5 HBB SULT1A1

Gene set: ST-022313
